# Germinal Center Gsk3 Inhibition GSE144361 1

Organism: Mus musculus
Source: Enrichr library RNAseq Automatic GEO Signatures Mouse
Set type: genes differentially expressed between conditions of a GEO RNA-seq study

Up-regulated or higher (250):
Myl4, Adk, Cdkn1a, Nfxl1, Lig4, Dph5, Nrep, Slco4a1, Mpp1, Ezh2, Vkorc1l1, Mettl2, Tomm5, Noc4l, Otub2, Tomm70a, Lratd2, Dlat, Ube2e3, Ca2, Slc39a4, Arl5c, Akap12, Kcnn1, Lgalsl,
Bmi1, Phf10, Spink2, Prr5, Ybx3, Dnaaf5, Apobec1, Hpgds, Dach2, Vegfa, Bdh1, Tcf7, Acot7, Nars1, Zfp53, Pofut2, Pdcd1, Nebl, Zfyve28, P4hb, Nt5dc2, Pde3b, Tmem39a, Trio, Nob1,
Irf4, Txndc11, Chst11, Ednrb, Steep1, Igf2r, Thap12, Poglut2, Alx3, Hmox1, Lap3, Serpinc1, Lman1, Net1, Tubb6, Axin2, Scn8a, Fam185a, Enpp1, Vldlr, Ldlrad4, Gemin4, Wdr74, Armcx2, Cdc25b,
Nuak1, Gsto1, Myb, Lmo4, Bst2, Crhbp, Hmga1, Gpt2, Dnttip2, Ryk, Wdr12, Creb3l2, Jdp2, Jakmip1, Srm, C1qbp, Dpp4, Chpf, Impdh1, Eef1e1, Nav2, Dgka, Plac8, Pla2g12a, Gsr,
Hook1, Mims1, Fndc3a, Rangrf, Sec24d, Btg3, Uprt, Cmss1, Lgals3bp, Tomm20, Ern1, Cd28, Abcb1b, Trib1, Tafa5, Gpr55, Pip5k1b, Esyt2, Gm2223, Msc, Chac2, Gnaz, Stambpl1, Ccr4, Zfp52,
Prmt5, Akap17b, Gpr25, Gfpt1, Nop58, Slc1a4, Mrto4, Slamf7, Hyou1, Arl8b, Grb10, Klhdc2, Spty2d1, Ctse, Adam10, Dusp14, Trmt10c, Dusp4, Psat1, Myzap, Sft2d2, Pgrmc1, Kansl1l, Slc47a1, Cst7,
Ptcd3, Selenos, Ap1s2, Dtx4, Rpl5, Mllt3, Npm1, Gpr155, Ackr3, Galc, Epb41l4b, Rem2, Gfi1, Trpa1, Pde2a, Nkrf, Ell2, Zap70, Sgtb, Pmm1, Reln, Frrs1, Ipmk, Cd93, GM28285,
Apcs, Cpox, Riox2, Lactb2, Snd1, Prdm1, Hspa13, Ahcyl1, Epha2, Alpl, Dis3, Ahr, B4galt1, Il18, Rbm47, Aldh18a1, Armcx6, Cd36, Pls1, Tspan4, Pole2, Desi1, Gm26920, Ankrd50, Cenpv,
Hax1, Il21, Zfpm1, Cdh17, Sh3rf1, Nop2, Socs2, Esf1, Cers6, Mcoln2, Il2ra, Endod1, Srp72, Bhlha15, Mrpl38, Hps4, Fmnl2, Atp1b1, Zfas1, Ifrd2, Hacd3, Srprb, Auts2, Tifa, Slc19a1,
Them6, Arrdc3, Cecr2, Ube2a, Focad, Timm9, Tbx19, Rsl1d1, Bcat1, Csf1, Top1, Gca, Pabpc4, Lef1, Cth, Ipo7, Cxcr4, Gk, Nln, Atad1, Hbs1l, Asns, Slc7a3, Cntnap1, Afg2a

Down-regulated or lower (249):
Zer1, Ubald1, Plekhm3, Slc14a1, Inka1, Cd180, Ubald2, Ralgps2, Sema4a, Arhgap26, Ctso, Trp53i11, Pdcd4, Irak2, Chst10, Slc9a7, Fhl3, Csprs, Stk38, Grap2, Fmnl1, Gucd1, Frat1, Anxa11, Ociad2,
Camkk1, Tlr9, Stk11ip, Marchf1, Smim14, Slc44a2, Arap1, Rhbdf2, B3gnt5, Ankrd44, Parp3, Cdkn2d, Rapgef4, Heg1, Ccdc71l, Slc25a19, Ccr6, Lyl1, Tbc1d10c, Bach2, Rubcn, Cfp, Pglyrp2, Cd53, Irf1,
Samd9l, Sema7a, Serpinb1a, Stum, Ifngr1, Plekhm1, Sun2, Frat2, Egr3, Rel, Tmc8, Papln, Themis2, Sit1, Mical1, 9930111J21Rik1, Ighd, Tnrc6b, Haao, Bcl11a, Inpp5k, Slc35d2, Bmp2k, Ppm1m, Ifi30,
Fbxl20, Irf5, Gnb4, Sh2b3, Bank1, Evl, Ccng2, Haghl, Rasgrp4, Pag1, Ctdsp1, Parm1, Tlr1, Elk3, Fgd3, Plekho2, Fry, Grk6, Cd40, Evi2b, Crlf2, Nckipsd, Dpysl2, Sema4b, Gpsm3,
Card11, Pecam1, Rhof, Cd22, Sigirr, Btla, Gpr137b, Sh2d3c, Camk1d, Jak1, Pak6, Dtx1, Icosl, Tesk1, Sdc3, Bend5, Tbc1d17, Lyst, Slc2a6, Ccl22, Slc43a2, Dok2, Rasgrp2, Tax1bp1, Egln2,
Crebrf, Wbp1, Hvcn1, Pik3c2b, Gm7609, Cyth4, Tox, Ctsa, Lmbrd1, Abr, Myo1f, Arhgap4, Ift140, Mndal, Pik3cg, Zdhhc18, Sypl1, Siah2, Myo1g, Clip2, Rassf3, Tor4a, Ms4a1, Slc4a8, Cbfa2t3,
Tspan32, Hhex, Dmwd, Asap1, Rap1gap2, Hbb-bh1, Pitpnc1, Gpr157, Stap1, Zfp608, Slamf1, Pax5, Arhgap25, Cd37, Lfng, Pnkp, Foxp4, Tfeb, Il4i1, Flt3, Orai2, Dop1b, Pold4, Ptger4, Rnf157,
Prr7, Klhl24, Bcl9l, AIM1, Cyth1, Acvr1b, Ackr2, Bin1, Relt, Junb, Dusp7, Sorl1, Fcer2a, Mtmr14, Kbtbd11, Ciita, Ffar2, Grb2, Avil, Nab2, Cnn2, Il4ra, Evi2a, Sh3bp5, Pirb,
Sema4d, Gga2, Dennd4b, Ablim1, Cobl, Lmo2, Nipal3, Ppp1r18, Dmac2, Pacsin1, Nrgn, Ppcs, Ahdc1, Mxd4, Lasp1, Flna, Ripor2, Bcl3, Bahd1, Hemgn, 9930111J21Rik2, Tmc6, Nfatc2, Mapk11, Rrad,
Ceacam1, Nedd9, B3gnt7, Hipk3, Sh3bp2, Rgs14, Fcrl1, Arhgef18, Spib, Elf4, Sp140l1, Gpr146, Gimap8, Lat2, Abi3, Zfp318, Bin2, Lta, Dexi, Snn, Traf1, Zbtb4, Fam43a, Pld4

Study: GSE144361
